7-Nitroindazole
Homo sapiens, Enrichr library LINCS L1000 Chem Pert Consensus Sigs

Set type: genes differentially expressed after treatment with a drug or compound
Resource: https://maayanlab.cloud/sigcom-lincs/#/Download

Up-regulated or higher (247):
FNTA, HPGD, CD58, RBP1, PTX3, LDHA, HAL, AAMDC, IL6ST, HTRA1, TXNDC9, THAP12, LDHB, AGT, TCIM, BEX3, PLEKHJ1, WDR3, CYBA, ALG8, PNO1, IFIT1, CXCL8, TRIM21, TYRP1,
HNMT, SFPQ, ETNPPL, PON2, AURKA, AKIRIN1, IER2, HES1, FAH, FABP5, GRWD1, KRT17, ARMCX2, CKB, KLF10, ERGIC2, CFI, UPK1B, BAZ1A, APPBP2, HSPA14, BBOF1, DNAAF2, GPX7, SNCAIP,
SLPI, POLR2B, LSM6, ITGAE, EMP3, PIH1D1, CLDN10, MMD, NDUFAB1, TNFAIP1, DCTPP1, VBP1, RARRES2, CD59, LYPLA1, DIMT1, SUB1, MAMLD1, CNP, NMI, CRABP1, PYCARD, CX3CR1, FST, NAT1,
TF, LSP1, MARCKS, COPZ2, PIP, TOR1A, UQCRFS1, RBM3, NFATC4, MYCBP, SNRPB, RBM22, TAF10, ITGAV, ETF1, IFITM2, NTS, LPL, MRPS12, PPIH, NR1H2, CDCA4, ARPC4, COG2, CDYL,
KRT5, TIMM22, MPHOSPH6, HINT1, TRIAP1, CD52, ARHGEF6, NAB1, RAB13, SUPV3L1, SFN, PTPRZ1, ANAPC15, ACOT9, PTMS, KRT1, PI3, BEX1, FOSL1, SKP1, ASCL1, PPBP, NOLC1, GAL, VPS72,
PLP1, CSTF3, ARG1, SPRR1A, SNX11, UTP11, HSPA8, CDC42, GBP1, CDC27, TIMM17A, CYC1, AK1, HMGB3, NSA2, NME1, PUF60, TFB2M, OXTR, CCL20, ICAM3, UQCR11, S100A7, IGFBP4, CKS2,
PAEP, LRRN3, C9, ID1, GLIPR1, EIF2S1, SMAD3, S100A9, LSM1, CP, CDKN1B, EIF4E2, CIAO3, PAICS, EXOSC4, MRPL39, BSG, ZYX, NAV3, MARCKSL1, PIN4, NME5, NRIP1, ARF4, YRDC,
PPIF, SLC25A15, KRT10, CASP3, SPON1, ARPC5L, LUM, TPM4, FJX1, DCTN5, FERMT1, TIMM10, PUDP, SPRR2B, MRPS11, NOP16, THBS1, MRPL15, ID4, BTBD1, SIRT3, ZCCHC10, NDN, R3HDM4, LEFTY1,
RPP40, NIT2, GOLT1B, HOPX, CCL2, NSG1, MRPS30, LAGE3, PTP4A2, CDC25A, GLRX5, UBE2L6, DDX47, KRT14, JMJD6, PTRH2, RCN1, EHD1, FADD, GPX1, NRIP3, GOLGA7, DUSP11, CGA, FASTKD3,
CDH2, RRP8, SNRPG, BAG5, SPRR3, IFITM1, NXT1, CLNS1A, SPRR1B, ALDOA, PLIN2, PMM2, ARHGDIB, GSPT2, CBR3, PLK1, SEC24A, FGL1, PIP4K2B, CD9, NREP, RHOBTB3

Down-regulated or lower (241):
ZSCAN18, ARFGAP3, OSBPL3, COL14A1, CYFIP2, CSGALNACT1, COLEC12, GABRP, TSPAN7, CLSTN1, ARG2, FGL2, BCL2L13, LMO4, FADS1, CCNG2, SPARCL1, GPER1, MBNL2, LARP6, EIF1AY, FOXO3, ENOPH1, MICALL1, KCNK3,
MAN1A1, SHMT2, DOCK9, LIMK2, SEC62, NPC1, ACO2, MAFB, REG3A, PLXNA2, TSC22D1, HMGCR, PILRB, ANK3, GADD45B, KDM5D, PI4KA, NBPF10, HMOX1, GADD45A, ACAP2, CRISPLD2, ITGA6, CRYBG1, PLXNB2,
CFD, DNAJB1, BCR, BAMBI, AHNAK, LAMP3, BHLHE40, ATF4, CA2, COL6A3, KTN1, STC1, BLVRB, SREBF2, PLVAP, COL9A2, SPATS2L, FGFR1, PMP22, DLG1, CXCL5, PRUNE2, COL18A1, CHAC1, SLC3A2,
GRB10, PACSIN2, CYP51A1, PIEZO1, PSAT1, OPN3, ITM2A, STX1A, MCOLN1, NUPR1, MTHFD2, APOD, GALNT12, HMGCS1, SCD, LY75, DDIT4, OSBPL10, SCG2, PALLD, IFRD1, HERPUD1, GFPT1, ADAMTS1, FMOD,
CUX1, RMND5A, MMP1, EMP1, SLC7A5, SLC7A11, LEF1, PMAIP1, EXPH5, TSPYL5, CALCOCO2, MME, DDX10, DHCR7, TMEM158, PHGDH, EDEM1, REG1A, GALC, HSPA6, LAMP1, LPP, NEU1, CD99, TUG1,
IGF2R, TGFBI, DGCR2, LSS, FOSL2, SNX10, EPYC, RTN1, LGR5, SNAI2, SLC7A1, TGFA, MAPK1IP1L, FDPS, PCSK5, CYP1B1, DUSP5, MGP, FOXN3, ACADVL, ALOX5, COL15A1, PLCB1, ACSL1, SLC38A1,
PER1, ZFP36, FKBP4, REEP1, PCK2, SLC39A14, SLC7A7, INSIG1, COL11A1, HSPA1A, CDCP1, SOAT1, SORBS2, XPOT, CDK19, SEMA4D, ST13, AMDHD2, KLHL24, GALNT11, LPIN1, ACOT7, MMP12, RPA1, CLIC5,
FRY, WIPF2, IDH1, TPD52, PLA2G15, STC2, C5AR1, ACTN4, ELP1, CTH, PCDH9, RUBCNL, PLPP1, ATP2C1, FAM117A, HSPA4L, SYPL1, PAPSS1, MAGEB2, HLA-DQA1, RRAGD, SQLE, ADGRF5, PTGER4, MYO10,
APLP2, NLGN4X, MSMO1, DTL, IRS2, DDIT3, CREB3L2, INSR, PXN, INHBA, GDF15, SERINC5, TRIB3, HSPA13, ABHD3, ARNT2, PROM1, ASAP2, MFSD1, CTSA, CTDSPL, TSC22D3, GEM, FOSB, RGS2,
NIT1, MMP9, DNMT1, PPP1R3C, ITGA10, ATF3, HSPA5, DES, MYH11, HS3ST3A1, LDOC1, NFIL3, ASNS, VGLL4, SERPINA1, TENM3
